Organism: Homo sapiens
Source: Enrichr library Gene Perturbations from GEO
Set type: genes differentially expressed after knockdown, knockout, mutation or overexpression of the named gene
Resource: http://www.ncbi.nlm.nih.gov/geo/

Up-regulated or higher (204):
ATP5MG NDUFB1 EEF2 RPS14 RPS15 TAF9 COXFA4 RPL18 PTMAP5 RPL39 RPS15A SSR4 CUTA LGALS1 FTH1P5 H2AZ1 AMPD2 CHCHD2 GPI RPL10 FLT3 MFSD1 GTF3A UQCRB RPS16
COX7A2 PF4 RPS20 NOP10 PLAC8 COX8A CYTL1 RPS24 RPL19 RPL14 BEX3 CREG1 PPIA RPL18AP3 RPS25 RPS27A RPL34 RPL37 S100A6 RPS27 DUT PTMA HINT1 UBA52 PABPC3
EIF3G UQCRQ RPL36A HSP90AA1 RPL27 RPL27A RPL11 UQCR10 RPS7 RPL10A HSPA8 GOLGA8H AKR1C3 CSF2RB ANXA1 EIF3L COX5B RPL4 PSME2 RPL31 RPS13 SLIRP TOMM6 SPCS3 SLC25A5
RPL36 LYZ TMA7 RPS27L REXO2 EEF1B2 NSA2 HBD NUCB2 RPS17 ARHGDIB C1QBP WDR83OS HBB NUCLEOLIN RPL13 GSTO1 ATF4 TXN UQCRFS1 RPL26 DDAH1 RPS8 PFDN5 ITM2C
RPL32 RPL41 HBG2 NDUFC2 RPL28 U2AF1 RPLP0P6 PSMA5 FAU SF3B5 RPS5 PPBP RPS9 HMGN3 RPL7 POLR1D RAB13 BLVRB RPL36AL RPS19 GPX1 CST7 UQCRH NACA POLR2G
COX6C ATP5PO HBA1 RPL13A UFC1 UBB APOC1 IGFBP7 EAF2 GPX4 NARS1 RPL23 RPL13AP6 RBMX RPS2 CTSC SOD1 GSTK1 RPS21 NDUFC1 TENT5A EIF3F MYL12B CENPU TOMM7
EIF3D UXT CCL18 PKD1P1 FABP5 IMPDH2 H3P6 RPL35 CPA3 RPL29 RPL17 TMSB10 RPL7A RPL35A COX6A1 NDUFB11 GPNMB EIF3H UCHL1 RGCC KARS1 CA2 COX7B EIF4G2 RPL15
DENND10 CLC BCAP31 NPM1 ATP5F1E RPL24 DBI COCH NDUFAB1 FCER1A MZT2A CKS2 EIF3K ARPC3 ALDOA UBC SHLD2 DARS1 SNRPD2 RPS11 RPL21 RPS26 TALDO1 RPLP2 RPL22
RPL12 COX6B1 RPL23A NDUFA1

Down-regulated or lower (396):
AARS1, ABCF1, ABLIM1, ACADVL, ACAT1, ACTB, ACTG1, ACTR2, ADD3, ADIPOR2, ADNP, AKAP12, AP2M1, APEX1, APOLD1, AREG, ARF1, ARFGAP2, ARHGEF7, ARID5B, ARL6IP1, ARL6IP5, ARL8B, ASH2L, ATF3,
ATP1B3, ATP5F1A, ATP5F1B, ATP5PB, B2M, BACH2, BCL11A, BLNK, BLOC1S5, BRD2, BTF3, BTG1, BTG2, CALCOCO2, CCL14, CCL3, CCL4, CCND3, CCNH, CCNI, CCNL1, CCT3, CCT4, CCT7, CD24,
CD53, CD63, CD69, CD79B, CD81, CD83, CD9, CD99, CDIPT, CDKN1A, CDKN1B, CEBPB, CFAP20, CFL1, CHST15, CHSY1, CIRBP, CRHBP, CS, CXCL2, CXCL8, CXCR4, CYFIP1, CYFIP2, DDIT4,
DDX17, DDX27, DDX39B, DDX42, DDX47, DDX5, DDX50, DEPP1, DHX15, DNASE1L3, DNTT, DPP8, DPYSL2, DRG1, DUSP1, DUSP2, DYNC1I2, DYNLT1, EEF1A1, EIF1, EIF2AK1, EIF4A2, ELF1, ENO1, ERG,
ERH, ERP29, FABP4, FAM111A, FAM117A, FAM168B, FAM30A, FAM53C, FBL, FCGRT, FDFT1, FNBP1, FNBP4, FOS, FOSB, FTH1, FTL, GABARAPL2, GADD45B, GAPDH, GATA2, GCH1, GDI2, GEM, GGA1,
GLOD4, GLYR1, GNAS, GNB1, GTF2IP1, GUSB, H3-3B, H4C3, HCLS1, HDGF, HIF1A, HLA-A, HLA-B, HLA-C, HLA-DMA, HLA-DMB, HLA-DPA1, HLA-DPB1, HLA-DRA, HLA-DRB1, HLA-DRB4, HLA-DRB5, HLA-E, HLA-F, HLA-G,
HMGB2, HMGB3, HMGN1, HMGN2, HMOX1, HNRNPA1, HNRNPA1P10, HNRNPA3, HNRNPAB, HNRNPC, HNRNPD, HNRNPK, HNRNPM, HNRNPR, HSP90AB1, HSPA1A, HSPA1B, ID1, ID2, ID2B, IDH3B, IDI1, IER2, IER3, IFI30,
IFITM2, IGHG2, IGK, IGLL1, IL1B, IQGAP2, JAK1, JOSD1, JUND, KBTBD2, KCMF1, KLF10, KLF2, KLF4, KPNB1, LAMP1, LAPTM4A, LAPTM5, LBR, LDHA, LDHB, LEMD3, LEPROT, LMO2, LRRFIP1,
LTA4H, LTB, LUC7L3, MACROH2A1, MAFF, MAGED1, MAPRE1, MAT2A, MAT2B, MCL1, MCM2, MCM7, MDN1, MEF2C, MELK, METTL17, MIF, MKNK2, MLXIP, MME, MORF4L1, MORF4L2, MPO, MPRIP, MRC1,
MTCH1, MYB, MYLK, MYO18A, MYO5C, NAP1L1, NAT10, NBPF10, NBPF15, NCOA4, NDUFS2, NFKBIA, NISCH, NONO, NPC2, NR3C1, NR4A1, NR4A2, NR4A3, NRIP1, NUP153, ODC1, OLA1, P2RY14, PACSIN2,
PAPSS1, PAX5, PCBP1, PDE4B, PDIA6, PGK1, PHB2, PHC2, PIEZO1, PIK3CD, PLAUR, PMPCB, POLR2B, POU2AF1, PPIB, PRDX1, PSAP, PSMA6, PSMB8, PSMC1, PTGER4, PTGS2, PTPRE, PTTG1, PUM2,
PXDN, RABGAP1, RAC1, RALY, RAP1B, RBBP7, RBM5, RFTN1, RGS1, RGS2, RHOA, RLIM, RNASE1, RNASE2, RNASET2, RNF103, RNF138, RNF220, RNF44, RPA1, RPL3, RPL5, RPL8, RPL9, RPLP0,
RPS23, RPS3, RPS4X, RPS4Y1, RPSA, RRM2, RTN4, SAT1, SCAMP2, SCHIP1, SDCBP, SEC13, SELL, SEPTIN2, SEPTIN9, SERINC3, SET, SETD1B, SGK1, SIK1, SLC20A1, SLC25A3, SLC2A3, SLC35E2B, SLC38A1,
SLC38A2, SLC7A5, SLX1A, SNRNP70, SNRPB, SOCS2, SORL1, SPCS2P4, SPINK2, SPRY1, SRP9, SRSF2, SRSF5, SRSF7, SRSF9, STARD7, STAT5A, STAU1, STK26, STRAP, SYNE3, TAGLN2, TARBP1, TARDBP, TCF4,
TENT4A, TERF2, TGFBR2, TIPARP, TM2D3, TMBIM6, TMED9, TNFAIP3, TOP2B, TPT1, TRAPPC8, TRIM22, TRMT5, TSC22D1, TSC22D3, TSPAN13, TTC19, TUBA1A, TUBA1B, TUBA1C, TUBB, TUFM, TXNIP, UBE2L6, UCP2,
VAMP8, VAPA, VCAM1, VIM, VPREB1, VPREB3, WDR45B, XPO1, XRCC5, YPEL5, YTHDC1, YTHDF1, YWHAQ, YWHAZ, ZC3H11A, ZDHHC7, ZFP36, ZFP36L2, ZMIZ1, ZNF22, ZNF331

Gene set: CD24 Reduced expression human GSE2779 sample 120
Study: GSE2779
